celiprolol
Homo sapiens, Harmonizome dataset LINCS L1000 CMAP Chemical Perturbation Consensus Signatures

Set type: small molecule perturbation
Association: gene-small molecule associations by differential expression of gene following small molecule perturbation
Measurement: gene expression by L1000 assay

Increased expression (7):
- DFFB (DNA fragmentation factor subunit beta)
- NFKBIB (NFKB inhibitor beta)
- DDX3Y (DEAD-box helicase 3 Y-linked)
- CDHR2 (cadherin related family member 2)
- EIF1AY (eukaryotic translation initiation factor 1A Y-linked)
- KDM5D (lysine demethylase 5D)
- PRKY (protein kinase Y-linked (pseudogene))

Decreased expression (4):
- KLHDC2 (kelch domain containing 2)
- TRAPPC6A (trafficking protein particle complex subunit 6A)
- DFFA (DNA fragmentation factor subunit alpha)
- IQCB1 (IQ motif containing B1)
